Organism: Homo sapiens
Source: Harmonizome dataset CM4AI KOLF21J CRISPRi Gene Perturbation Atlas
Set type: gene perturbation
Association: gene-gene perturbation associations by differential expression of gene A following perturbation of gene B
Measurement: gene expression by RNA-seq

Increased expression (291):
STAB1, MMP13, PTPN20, MYPN, COX8C, CELA2A, CACNG2, PAGE4, CDH15, C10orf67, FAM178B, PDE7B, OR2AG1, BTNL8, C6orf163, EFCAB9, DDX43, ABHD1, SCNN1B, MPIG6B, NICN1, HIGD1C, MYL3, PNMA8C, GYS2,
LOC124903233, H3C13, DUSP29, THEMIS, CTNNA2, PGAM4, IL22RA1, TBX18, IGFL2, SIGLEC1, GJB4, SLC46A3, ARHGAP30, SLC26A9, CYP2A13, PNMA5, OR1A1, NXPH3, PON1, TMEM176A, MAS1, NMUR2, RPAP3, OSGIN1, GPR52,
HSD3B2, F7, DRP2, HBZ, OR5V1, C9orf152, LRRC10B, TMEM217, TNS4, KCNE4, PSCA, ADAT2, S100A1, ABCG4, SLC5A11, CHRNB3, CHRNB2, TYRP1, GFAP, YLPM1, RNF133, XCL1, TAS2R13, SLC30A2, TAL2,
GIMAP8, RASSF10, FOXJ1, THSD8, H2BC1, SELP, GPX5, GPR35, HTRA4, CEACAM8, SLC2A5, TMPRSS6, LOC107986837, TPRG1L, PROZ, ASB5, VEGFD, CALHM5, FAM240C, ADAMTSL4-AS2, DEFB109B, H4C15, OR52P1, H3C3, CBLL2,
SPEM2, NFILZ, CBY2, DRC5, ELOA2, DOK7, SAMD9L, CD300LG, RLBP1, SLC22A11, SLC22A16, P2RY2, MS4A6E, HNF4A, OR5P3, CD274, RASL10A, RNF214, UCN, ZNF436, ARL5C, F5, ARMC12, C6, EXOC3L1,
CREB3L3, RUNX3, IL5, CBLN3, SCN10A, MAG, SLC50A1, TFPI, VTN, EVPL, NUTM2D, GRK1, UGT2B17, TRADD, NIPAL4, SPATA4, APOC2, CLEC4G, CGB2, DRD5, PCDHGA7, NUPR1, MAMDC4, EXTL1, TBC1D26,
DMTN, HSPB7, GNG8, GABRD, SLC25A52, NPPA, GFI1B, KCNK9, APLNR, TCEA3, CCDC185, KCNN4, IGIP, RAB6C, SERPINB3, KCNA7, OTP, CPN2, CNGB1, FKBP11, SMPD1, SRD5A2, FCER1G, SLC25A31, C8orf34,
TEX19, P2RX6, UTS2B, ITGB3, ITGB1, ANKRD55, LRRC3, PLA2G12B, DMRT1, PHF20, CD27, LRRC46, SP100, SLC34A1, RNF224, PASD1, GPD1, OR14A16, ICAM2, GCM2, NLRP1, KIF19, ZNF398, SH2D1A, IL17B,
FOXG1, PGM5, PF4V1, SNTN, GRAPL, MAGEA12, USP37, ZC3H11B, DDX4, SLC7A4, DDX53, SLITRK1, PMCH, R3HDM2, EPX, TMEM52B, ISLR2, GH2, PIK3C2G, FILIP1, GATAD2B, VGLL4, NDFIP2, PIGH, ZC3H18,
SPAG6, MIP, ACOT12, TPH1, ARSI, LRRC26, EIF5, ZNF565, PRRC2C, DRAM1, PXMP2, TCN2, MSMO1, TMPRSS5, SMKR1, TCAIM, SMC4, NAPRT, RAB21, SCN4A, TRIM14, PAM16, TMEM126B, RORA, SPOP,
CARS2, KANSL1L, FAM120B, CAV1, DNAJC13, CNOT6, WWP2, WDR88, ZNF525, CACNA2D3, IL15, VEZT, RASAL2, MEF2C, RUNDC3B, ABCC5, G3BP1, CD83, AMER1, FGD4, SSR4, SLC4A1AP, ZC3H13, JMJD6, KLHL21,
PIK3CB, C6orf47, NUBPL, TMEM209, SLC71A1, NCDN, WDR90, UTP25, PLEKHF1, DCAKD, SCN1A, APC2, TULP1, RARS2, ARHGAP8, ITGA3

Decreased expression (154):
SAMD14, POMC, PRR16, MXRA5, PROKR1, DCAF12L1, GDF3, RNF7, IER5L, TIE1, BGLAP, OR10A2, ADRB2, SLC30A10, ADAM32, PLAGL1, SACK1A, CHD9NB, PLXNB2, PRAP1, POU5F2, FGFR1, PSTPIP1, DCP1A, TNFAIP8,
DNAH2, DLL4, SPNS2, PDE6C, PLEK2, PRDM7, RAB36, MYZAP, UCMA, DELE1, H4C2, CFAP299, MTLN, LOC122526780, ORC2, CLSTN1, SCAND1, HECA, TXLNA, FAM43B, GAPDHS, DEPDC7, ZNF26, CFAP45, MYOT,
C10orf143, PLET1, OR3A2, MRPL47, LGMN, SERPINA5, OCM, SPIRE2, GPR68, KCNS1, UBXN10, ZW10, ZNF831, FZD9, NLRP14, UFSP1, PCYT1A, PCDHGB1, AOC3, ERCC6L, CNIH4, INPP1, ING4, TMA7, SLCO4C1,
DPH2, DTWD1, ZNF714, HNRNPA1L2, ASPN, DPP8, PLSCR1, PPP1R11, NOL4L, AP3M2, CCNB1, SLC47A1, ZNF300, EFNB1, DISP1, CDH12, MAP2K5, ANKRD28, TCTA, AGO1, NDRG3, SPRED3, ZFYVE9, MIEN1, H4C16,
NFE2L2, PWP2, FCHSD1, TMEM115, STBD1, UBL4A, ARPC1A, AARS1, CNTD1, ZNF442, ENTPD7, SOX12, FNIP2, CCL26, SLC9B1, QTRT2, MC1R, AKAP5, GABRR2, TMEM190, SUOX, GOLT1A, GTF2E2, TMEM179B, ZFP36L2,
C1QTNF4, PRMT8, PROX1, POGZ, CPNE4, H2AC16, PFKM, GALNT8, GYG1, CCHCR1, SPDYE5, BOLA3, RPP38, RXYLT1, EIF4A3, LYPD1, METRNL, C1GALT1C1, ZZZ3, SHISA6, ATG101, USP28, NUP42, HRH3, APOBEC2,
TOX4, ARL4C, CRNKL1, ZNF205

Gene list: FST
follistatin. Follistatin is a single-chain gonadal protein that specifically inhibits follicle-stimulating hormone release. The single FST gene encodes two isoforms, FST317 and FST344 containing 317 and 344 amino acids respectively, resulting from alternative splicing of the precursor mRNA. In a study in which 37 candidate genes were tested for linkage and association with polycystic ovary syndrome (PCOS) or hyperandrogenemia in 150 families, evidence was found for linkage between PCOS and follistatin. [provided by RefSeq, Jul 2008] (NCBI Entrez Gene Database, 10468)
